Organism: Homo sapiens
Source: Enrichr library LINCS L1000 Chem Pert
Set type: genes differentially expressed after treatment with a drug or compound
Resource: https://clue.io/

Up-regulated or higher (120):
- ABCA1 (ATP binding cassette subfamily A member 1)
- ACOT13 (acyl-CoA thioesterase 13)
- ALDH5A1 (aldehyde dehydrogenase 5 family member A1)
- ANPEP (alanyl aminopeptidase, membrane)
- ANXA1 (annexin A1)
- ASAP2 (ArfGAP with SH3 domain, ankyrin repeat and PH domain 2)
- ASMTL (acetylserotonin O-methyltransferase like)
- ATF3 (activating transcription factor 3)
- ATP2C1 (ATPase secretory pathway Ca2+ transporting 1)
- BID (BH3 interacting domain death agonist)
- BMP2 (bone morphogenetic protein 2)
- BNIP3L (BCL2 interacting protein 3 like)
- CAP2 (cyclase associated actin cytoskeleton regulatory protein 2)
- CAPG (capping actin protein, gelsolin like)
- CCL20 (C-C motif chemokine ligand 20)
- CCL4 (C-C motif chemokine ligand 4)
- CCL5 (C-C motif chemokine ligand 5)
- CCN2 (cellular communication network factor 2)
- CD3D (CD3 delta subunit of T-cell receptor complex)
- CELF2 (CUGBP Elav-like family member 2)
- CEP350 (centrosomal protein 350)
- CEP70 (centrosomal protein 70)
- CHI3L1 (chitinase 3 like 1)
- COL1A2 (collagen type I alpha 2 chain)
- COL4A5 (collagen type IV alpha 5 chain)
- CRYAB (crystallin alpha B)
- CTSG (cathepsin G)
- CXCL8 (C-X-C motif chemokine ligand 8)
- DEPTOR (DEP domain containing MTOR interacting protein)
- DMD (dystrophin)
- DSP (desmoplakin)
- EGR1 (early growth response 1)
- EMP3 (epithelial membrane protein 3 (MAM blood group))
- ERBB4 (erb-b2 receptor tyrosine kinase 4)
- FAM8A1 (family with sequence similarity 8 member A1)
- FHL1 (four and a half LIM domains 1)
- FLRT2 (fibronectin leucine rich transmembrane protein 2)
- FNDC3B (fibronectin type III domain containing 3B)
- FOXC1 (forkhead box C1)
- FOXD1 (forkhead box D1)
- FST (follistatin)
- GBE1 (1,4-alpha-glucan branching enzyme 1)
- GNAI1 (G protein subunit alpha i1)
- GOLIM4 (golgi integral membrane protein 4)
- GPX3 (glutathione peroxidase 3)
- HACD1 (3-hydroxyacyl-CoA dehydratase 1)
- HCLS1 (hematopoietic cell-specific Lyn substrate 1)
- IFITM1 (interferon induced transmembrane protein 1)
- IFITM2 (interferon induced transmembrane protein 2)
- IFITM3 (interferon induced transmembrane protein 3)
- IFRD2 (interferon related developmental regulator 2)
- IGFBP3 (insulin like growth factor binding protein 3)
- IGFBP7 (insulin like growth factor binding protein 7)
- IL2RG (interleukin 2 receptor subunit gamma)
- IRS1 (insulin receptor substrate 1)
- ITM2A (integral membrane protein 2A)
- JUN (Jun proto-oncogene, AP-1 transcription factor subunit)
- KCTD12 (potassium channel tetramerization domain containing 12)
- KLF9 (KLF transcription factor 9)
- LAMC2 (laminin subunit gamma 2)
- LAMP3 (lysosome associated membrane protein 3)
- LCN2 (lipocalin 2)
- LRRC17 (leucine rich repeat containing 17)
- MAN2A1 (mannosidase alpha class 2A member 1)
- MAOA (monoamine oxidase A)
- MARCHF6 (membrane associated ring-CH-type finger 6)
- MATN2 (matrilin 2)
- MBD4 (methyl-CpG binding domain 4, DNA glycosylase)
- MEF2C (myocyte enhancer factor 2C)
- MFAP5 (microfibril associated protein 5)
- MGP (matrix Gla protein)
- MT1F (metallothionein 1F)
- MXI1 (MAX interactor 1, dimerization protein)
- MXRA5 (matrix remodeling associated 5)
- MXRA7 (matrix remodeling associated 7)
- NIBAN1 (niban apoptosis regulator 1)
- NME4 (NME/NM23 nucleoside diphosphate kinase 4)
- NQO2 (N-ribosyldihydronicotinamide:quinone dehydrogenase 2)
- NR4A2 (nuclear receptor subfamily 4 group A member 2)
- PAK1 (p21 (RAC1) activated kinase 1)
- PAM (peptidylglycine alpha-amidating monooxygenase)
- PERP (p53 apoptosis effector related to PMP22)
- PIK3R1 (phosphoinositide-3-kinase regulatory subunit 1)
- PITPNC1 (phosphatidylinositol transfer protein cytoplasmic 1)
- PLAT (plasminogen activator, tissue type)
- POSTN (periostin)
- PRR7 (proline rich 7, synaptic)
- PTER (phosphotriesterase related)
- PTGS1 (prostaglandin-endoperoxide synthase 1)
- PVALB (parvalbumin)
- RBP1 (retinol binding protein 1)
- RCBTB2 (RCC1 and BTB domain containing protein 2)
- ROBO1 (roundabout guidance receptor 1)
- SATB2 (SATB homeobox 2)
- SERPINF1 (serpin family F member 1)
- SLC26A2 (solute carrier family 26 member 2)
- SLC39A4 (solute carrier family 39 member 4)
- SLC39A8 (solute carrier family 39 member 8)
- SMC1A (structural maintenance of chromosomes 1A)
- SMYD3 (SET and MYND domain containing 3)
- SRPRA (SRP receptor subunit alpha)
- STC1 (stanniocalcin 1)
- STK26 (serine/threonine kinase 26)
- TFPI2 (tissue factor pathway inhibitor 2)
- TGFA (transforming growth factor alpha)
- THBS4 (thrombospondin 4)
- TIMP3 (TIMP metallopeptidase inhibitor 3)
- TLE2 (TLE family member 2, transcriptional corepressor)
- TNFAIP3 (TNF alpha induced protein 3)
- TNNC1 (troponin C1, slow skeletal and cardiac type)
- TNNT1 (troponin T1, slow skeletal type)
- TRBC1 (T cell receptor beta constant 1)
- TSPAN1 (tetraspanin 1)
- TTC3 (tetratricopeptide repeat domain 3)
- TXNIP (thioredoxin interacting protein)
- TYROBP (transmembrane immune signaling adaptor TYROBP)
- VWA5A (von Willebrand factor A domain containing 5A)
- WWTR1 (WW domain containing transcription regulator 1)
- ZIC1 (Zic family zinc finger 1)
- ZNF91 (zinc finger protein 91)

Down-regulated or lower (130):
- DPYSL2 (dihydropyrimidinase like 2)
- NOP56 (NOP56 ribonucleoprotein)
- SMARCE1 (SWI/SNF related BAF chromatin remodeling complex subunit E1)
- GSDMB (gasdermin B)
- MMP11 (matrix metallopeptidase 11)
- PNP (purine nucleoside phosphorylase)
- ACTB (actin beta)
- TBL1XR1 (TBL1X/Y related 1)
- KRT15 (keratin 15)
- CASC3 (CASC3 exon junction complex subunit)
- HSP90AA1 (heat shock protein 90 alpha family class A member 1)
- PCNA (proliferating cell nuclear antigen)
- PPA1 (inorganic pyrophosphatase 1)
- KLF4 (KLF transcription factor 4)
- CDK1 (cyclin dependent kinase 1)
- STX16 (syntaxin 16)
- MED24 (mediator complex subunit 24)
- CSE1L (chromosome segregation 1 like)
- PSMA7 (proteasome 20S subunit alpha 7)
- CSTF1 (cleavage stimulation factor subunit 1)
- APEX1 (apurinic/apyrimidinic endodeoxyribonuclease 1)
- SDHC (succinate dehydrogenase complex subunit C)
- EIF4A3 (eukaryotic translation initiation factor 4A3)
- KPNA2 (karyopherin subunit alpha 2)
- JPT2 (Jupiter microtubule associated homolog 2)
- RPL27A (ribosomal protein L27a)
- TFAP2C (transcription factor AP-2 gamma)
- AKR1B10 (aldo-keto reductase family 1 member B10)
- SCAND1 (SCAN domain containing 1)
- SEC23B (SEC23 homolog B, COPII component)
- MSL1 (MSL complex subunit 1)
- MELK (maternal embryonic leucine zipper kinase)
- NET1 (neuroepithelial cell transforming 1)
- SLC5A6 (solute carrier family 5 member 6)
- PSMD3 (proteasome 26S subunit, non-ATPase 3)
- LBR (lamin B receptor)
- DCK (deoxycytidine kinase)
- GCH1 (GTP cyclohydrolase 1)
- EFNA1 (ephrin A1)
- SEPTIN9 (septin 9)
- PRSS2 (serine protease 2)
- RRM2 (ribonucleotide reductase regulatory subunit M2)
- INHBB (inhibin subunit beta B)
- LIMCH1 (LIM and calponin homology domains 1)
- FGFR2 (fibroblast growth factor receptor 2)
- NKX3-1 (NK3 homeobox 1)
- HSP90AB1 (heat shock protein 90 alpha family class B member 1)
- HSPH1 (heat shock protein family H (Hsp110) member 1)
- CLMN (calmin)
- KRT23 (keratin 23)
- BMP7 (bone morphogenetic protein 7)
- CEACAM5 (CEA cell adhesion molecule 5)
- UBE2I (ubiquitin conjugating enzyme E2 I)
- CLU (clusterin)
- PBX1 (PBX homeobox 1)
- ATMIN (ATM interactor)
- MARCKS (myristoylated alanine rich protein kinase C substrate)
- DNAJB1 (DnaJ heat shock protein family (Hsp40) member B1)
- MALT1 (MALT1 paracaspase)
- WIPF2 (WAS/WASL interacting protein family member 2)
- CA2 (carbonic anhydrase 2)
- FOXJ3 (forkhead box J3)
- NUP62 (nucleoporin 62)
- B4GALT5 (beta-1,4-galactosyltransferase 5)
- SHC1 (SHC adaptor protein 1)
- VAPB (VAMP associated protein B and C)
- DPM1 (dolichyl-phosphate mannosyltransferase subunit 1, catalytic)
- PFDN4 (prefoldin subunit 4)
- ELOVL1 (ELOVL fatty acid elongase 1)
- NUCKS1 (nuclear casein kinase and cyclin dependent kinase substrate 1)
- EXT1 (exostosin glycosyltransferase 1)
- VTCN1 (V-set domain containing T cell activation inhibitor 1)
- HSPA1A (heat shock protein family A (Hsp70) member 1A)
- WSB1 (WD repeat and SOCS box containing 1)
- SRSF6 (serine and arginine rich splicing factor 6)
- HSD17B2 (hydroxysteroid 17-beta dehydrogenase 2)
- TM9SF3 (transmembrane 9 superfamily member 3)
- PON2 (paraoxonase 2)
- IVNS1ABP (influenza virus NS1A binding protein)
- STIP1 (stress induced phosphoprotein 1)
- DHCR24 (24-dehydrocholesterol reductase)
- NOTCH2 (notch receptor 2)
- TXLNA (taxilin alpha)
- UBE2C (ubiquitin conjugating enzyme E2 C)
- FASN (fatty acid synthase)
- KRT7 (keratin 7)
- STAU1 (staufen double-stranded RNA binding protein 1)
- GARRE1 (granule associated Rac and RHOG effector 1)
- RAB11FIP1 (RAB11 family interacting protein 1)
- RPL22 (ribosomal protein L22)
- TOP2A (DNA topoisomerase II alpha)
- TSPAN13 (tetraspanin 13)
- OPN3 (opsin 3)
- HSPA8 (heat shock protein family A (Hsp70) member 8)
- EIF4A1 (eukaryotic translation initiation factor 4A1)
- XBP1 (X-box binding protein 1)
- ALCAM (activated leukocyte cell adhesion molecule)
- CDC25B (cell division cycle 25B)
- KDELR2 (KDEL endoplasmic reticulum protein retention receptor 2)
- RAB22A (RAB22A, member RAS oncogene family)
- CD24 (CD24 molecule)
- SMC4 (structural maintenance of chromosomes 4)
- AHNAK (AHNAK nucleoprotein)
- ILF2 (interleukin enhancer binding factor 2)
- DNAJA3 (DnaJ heat shock protein family (Hsp40) member A3)
- PSAP (prosaposin)
- CANT1 (calcium activated nucleotidase 1)
- SLC2A1 (solute carrier family 2 member 1)
- UBE3C (ubiquitin protein ligase E3C)
- SPINK1 (serine peptidase inhibitor Kazal type 1)
- JCHAIN (joining chain of multimeric IgA and IgM)
- STXBP1 (syntaxin binding protein 1)
- CEACAM6 (CEA cell adhesion molecule 6)
- CCT3 (chaperonin containing TCP1 subunit 3)
- CALM1 (calmodulin 1)
- CKS1B (CDC28 protein kinase regulatory subunit 1B)
- RIN2 (Ras and Rab interactor 2)
- SRSF5 (serine and arginine rich splicing factor 5)
- YWHAB (tyrosine 3-monooxygenase/tryptophan 5-monooxygenase activation protein beta)
- CDC20 (cell division cycle 20)
- GDI2 (GDP dissociation inhibitor 2)
- KMO (kynurenine 3-monooxygenase)
- SOX9 (SRY-box transcription factor 9)
- ZNF217 (zinc finger protein 217)
- TYMS (thymidylate synthetase)
- ATP1B1 (ATPase Na+/K+ transporting subunit beta 1)
- TXNRD1 (thioredoxin reductase 1)
- ARL4C (ARF like GTPase 4C)
- CEP15 (centrosomal protein 15)
- RAE1 (ribonucleic acid export 1)

Set: LJP006 SKBR3 24H-CGP-60474-3.33
